Organism: Homo sapiens
Source: Harmonizome dataset CM4AI KOLF21J CRISPRi Gene Perturbation Atlas
Set type: gene perturbation
Association: gene-gene perturbation associations by differential expression of gene A following perturbation of gene B
Measurement: gene expression by RNA-seq

Increased expression (232):
RAET1E, TBX15, GJB5, MUC5B, SLC15A5, CEP295NL, SLC30A2, DIRAS2, GPR21, CA1, REN, UNC45B, CNTNAP4, BTLA, ZNF98, AKAP6, PIGZ, CFHR3, TMPRSS11F, RASL10A, NECAB3, DUS3L, PLIN4, RAX, PCDHB9,
CA3, SFTPB, TSHZ1, TMC3, CYP7A1, SPACA7, FAM110A, MPP4, MYL7, INTS3, LOC105378220, SLC22A9, SLC22A6, MUC20, GNRH2, ABCG5, SNPH, DRP2, GNAT3, TDRD9, TMEM72, BACH2, CPSF7, COPZ2, S100A1,
FOXJ1, KIAA1755, EPCIP, PRRC2C, MYH6, SIM1, IGSF22, CYP51A1, TMEM40, FOXC2, TMEM196, GC, MYL10, KHDC1L, YPEL4, ALDOB, FAM240C, C17orf114, MDFIC2, CLEC20A, CPHXL, TENT5D, TERB1, CLXN, PGGHG,
VSIR, EIF2S3B, GATA5, CNTN6, ECI1, IL4, OR7C1, TNFRSF18, NXPE1, MBD5, ARL5C, RHOXF2, PCDHA7, FOXD1, GRXCR1, IL27RA, SCN7A, DYNAP, HNF1A, WNT9B, NPIPB7, PNPLA1, ST3GAL6, NR0B1, S100P,
CCR8, PIWIL1, SLC12A3, LOC114841035, CLCF1, TMEM132E, HMGCS2, SLC52A2, CD248, PSKH2, ALDH3B1, CYS1, COX6A2, RASGRP3, KCNN3, ISL1, IL19, OAZ3, C2orf66, TSNAXIP1, F10, DYDC1, LRTM2, CST1, HDAC2,
DKK4, HSD17B13, BTNL8, C11orf91, NOX3, MLIP, ZFP92, RGS4, HMGB4, MYLK3, GPR149, ADCY4, IL21, HPGDS, SKA2, PLA2G5, EVI2A, GOLGA8T, PLCD4, CLEC4A, ZNF843, SAMD7, TBX1, ITGA10, ZC3H12D,
ANKRD53, SCNN1D, DEFA6, TPTE2, NT5C1B, CTSO, CHST5, LPO, OR11G2, KCNJ15, ICAM5, SIL1, AOC3, NUTM2D, FUT8, SH2D3C, ANKRD2, ALLC, TEX36, CLN5, SHISA6, MMP19, PAX4, GREM1, SDSL,
ASCL3, CYP3A43, SPINT4, SH2D3A, ANKRD30B, RHOC, TWIST1, FEM1C, RFC3, RNASE9, AKNAD1, ATP6V1C2, VAX2, CCL27, ZNF473, WFDC13, TBC1D21, PPP2R1B, GALP, FXYD2, FRMD6, MADD, TYW1B, SPHK2, ADNP,
HACE1, PC, FAM174B, THAP8, FSD1L, TRIM4, PALB2, YIPF6, RFTN1, PRTFDC1, LRBA, MSH3, LYSET, TM9SF3, NOVA1, SERPINI1, PXN, ADAM9, FBLN1, TPBG, CEP85L, MIB2, NAALADL2, ZNF322, ADIPOR2,
PIGU, SAAL1, TULP4, GLCE, HNF4G, TNK2, NRG3

Decreased expression (111):
- INPP5J (inositol polyphosphate-5-phosphatase J)
- RGL2 (ral guanine nucleotide dissociation stimulator like 2)
- RAPSN (receptor associated protein of the synapse)
- CORO1B (coronin 1B)
- OLFM1 (olfactomedin 1)
- IFT25 (intraflagellar transport 25)
- RNF167 (ring finger protein 167)
- ZBTB40 (zinc finger and BTB domain containing 40)
- ERN2 (endoplasmic reticulum to nucleus signaling 2)
- PKD1L1 (polycystin 1 like 1, transient receptor potential channel interacting)
- ARSI (arylsulfatase family member I)
- SNRNP27 (small nuclear ribonucleoprotein U4/U6.U5 subunit 27)
- SERPINC1 (serpin family C member 1)
- SGMS2 (sphingomyelin synthase 2)
- ZNF619 (zinc finger protein 619)
- RHOA (ras homolog family member A)
- RNASE1 (ribonuclease A family member 1, pancreatic)
- SLC22A4 (solute carrier family 22 member 4)
- DMXL2 (Dmx like 2)
- STK31 (serine/threonine kinase 31)
- NPIPA2 (nuclear pore complex interacting protein family member A2)
- TNNI1 (troponin I1, slow skeletal type)
- RSPH6A (radial spoke head 6 homolog A)
- NPPC (natriuretic peptide C)
- REC114 (REC114 meiotic recombination protein)
- ASIC4 (acid sensing ion channel subunit family member 4)
- LTF (lactotransferrin)
- ABO (ABO, alpha 1-3-N-acetylgalactosaminyltransferase and alpha 1-3-galactosyltransferase)
- PCDHGA9 (protocadherin gamma subfamily A, 9)
- KYAT1 (kynurenine aminotransferase 1)
- METTL26 (methyltransferase like 26)
- SMIM41 (small integral membrane protein 41)
- RAMACL (RNA guanine-7 methyltransferase activating subunit like)
- ARID4B (AT-rich interaction domain 4B)
- ACP2 (acid phosphatase 2, lysosomal)
- TRIP4 (thyroid hormone receptor interactor 4)
- ZNF597 (zinc finger protein 597)
- POMC (proopiomelanocortin)
- GDA (guanine deaminase)
- IFIT5 (interferon induced protein with tetratricopeptide repeats 5)
- IRF6 (interferon regulatory factor 6)
- AKR1D1 (aldo-keto reductase family 1 member D1)
- AGT (angiotensinogen)
- CHPF2 (chondroitin polymerizing factor 2)
- CRIPTO3 (cripto, EGF-CFC family member 3)
- RASA4 (RAS p21 protein activator 4)
- CAV1 (caveolin 1)
- ECE2 (endothelin converting enzyme 2)
- TTBK2 (tau tubulin kinase 2)
- SMAD2 (SMAD family member 2)
- SLC13A5 (solute carrier family 13 member 5)
- STIP1 (stress induced phosphoprotein 1)
- PCDHGA8 (protocadherin gamma subfamily A, 8)
- NEDD1 (NEDD1 gamma-tubulin ring complex targeting factor)
- FBXO32 (F-box protein 32)
- EMILIN1 (elastin microfibril interfacer 1)
- OPA1 (OPA1 mitochondrial dynamin like GTPase)
- CD200R1 (CD200 receptor 1)
- ANKRD55 (ankyrin repeat domain 55)
- TSLIG3C (tRNA splicing ligase complex subunit 3C)
- HNMT (histamine N-methyltransferase)
- ERCC6 (ERCC excision repair 6, chromatin remodeling factor)
- RIBC1 (RIB43A domain with coiled-coils 1)
- CPZ (carboxypeptidase Z)
- PAG1 (phosphoprotein membrane anchor with glycosphingolipid microdomains 1)
- ZMYND12 (zinc finger MYND-type containing 12)
- PRKG2 (protein kinase cGMP-dependent 2)
- INCENP (inner centromere protein)
- NIFK (nucleolar protein interacting with the FHA domain of MKI67)
- TMEM86B (transmembrane protein 86B)
- SNTN (sentan, cilia apical structure protein)
- PRNP (prion protein (Kanno blood group))
- FAM216A (family with sequence similarity 216 member A)
- FBRSL1 (fibrosin like 1)
- TBC1D22A (TBC1 domain family member 22A)
- COTL1 (coactosin like F-actin binding protein 1)
- RNF41 (ring finger protein 41)
- PSMB2 (proteasome 20S subunit beta 2)
- SMPDL3B (sphingomyelin phosphodiesterase acid like 3B)
- SVBP (small vasohibin binding protein)
- DENND2C (DENN domain containing 2C)
- IRF7 (interferon regulatory factor 7)
- ZSCAN12 (zinc finger and SCAN domain containing 12)
- RPGR (retinitis pigmentosa GTPase regulator)
- TMEM232 (transmembrane protein 232)
- ZNF780B (zinc finger protein 780B)
- TMED5 (transmembrane p24 trafficking protein 5)
- STK11IP (serine/threonine kinase 11 interacting protein)
- BST1 (bone marrow stromal cell antigen 1)
- HSPA12B (heat shock protein family A (Hsp70) member 12B)
- RARB (retinoic acid receptor beta)
- TSPAN10 (tetraspanin 10)
- HMGA2 (high mobility group AT-hook 2)
- LRRC47 (leucine rich repeat containing 47)
- RPS6KA4 (ribosomal protein S6 kinase A4)
- CALB1 (calbindin 1)
- ABHD6 (abhydrolase domain containing 6, acylglycerol lipase)
- FRS3 (fibroblast growth factor receptor substrate 3)
- NXPE3 (neurexophilin and PC-esterase domain family member 3)
- CALB2 (calbindin 2)
- CREM (cAMP responsive element modulator)
- CHEK2 (checkpoint kinase 2)
- WDR45 (WD repeat domain 45)
- INTS6 (integrator complex subunit 6)
- SLC29A1 (solute carrier family 29 member 1 (Augustine blood group))
- RGS16 (regulator of G protein signaling 16)
- FNDC3A (fibronectin type III domain containing 3A)
- ATG13 (autophagy related 13)
- TEFM (transcription elongation factor, mitochondrial)
- MACF1 (microtubule actin crosslinking factor 1)
- TMEM59 (transmembrane protein 59)

Gene set: MOS
v-mos Moloney murine sarcoma viral oncogene homolog. MOS is a serine/threonine kinase that activates the MAP kinase cascade through direct phosphorylation of the MAP kinase activator MEK (MAP2K1; MIM 176872) (Prasad et al., 2008 [PubMed 18246541]).[supplied by OMIM, Jul 2009] (NCBI Entrez Gene Database, 4342)
